BRD-K24614157
Homo sapiens, Harmonizome dataset LINCS L1000 CMAP Chemical Perturbation Consensus Signatures

Set type: small molecule perturbation
Association: gene-small molecule associations by differential expression of gene following small molecule perturbation
Measurement: gene expression by L1000 assay

Increased expression (173):
HMGA2, UBE2E1, UBE2K, SH3BGRL, ADORA3, ATP1B2, ARHGAP12, CD164, MORC4, CRCP, SLC4A4, ANKRD1, PGK1, EMC8, SGCE, EPCIP, AKR1B10, ARSF, RGS10, FCGBP, MATR3, KCNJ5, GABRB1, AGO2, ADSS2,
REPS1, HNRNPL, CLDN18, GLUD2, FAR2, TREM2, SERHL2, CD59, SLCO1C1, MDM4, ACSBG1, SLC1A1, DIO2, HHEX, SSBP1, ARL5A, SRSF10, NRCAM, CYP11B1, HNRNPK, KCNIP1, ZNF207, MAPK10, DCAF6, CYP21A2,
ANXA1, ZC3H15, FABP7, ZMYND11, CHMP5, MIR9-1HG, HPCAL1, OXTR, UGT2B28, FZD6, CCNC, MPV17, MREG, PRDX3, RGS19, PHKA1, BLVRB, DRC4, DSTN, SCIN, MCM3AP-AS1, TGFB1, COQ6, CREBZF, BAALC,
AGFG2, FDX1, GGTLC2, SLC30A3, DUSP1, NPAP1, GLIPR1, CSNK1D, SLBP, CHRNA6, LYRM2, ITPR1, SLC16A10, APOC1, FKBP5, DEF8, DNAJA2, IQSEC2, SLC13A2, NRXN1, P2RY4, AGPAT5, PRPF39, HSBP1, RLBP1,
RBM47, LCT, RNF115, SCN2A, PDE4B, ACE, ART3, TNIK, DARS1, SH3TC1, TCP10L, AQP4, KLF9, APRT, AUH, ADAMTS12, CD33, RB1, MCCC2, ADORA2B, FOXD1, HMGN1, CPVL, ZFR, IL36R,
GRPEL1, BCO1, PMS2P3, CDKL3, ACYP2, GAP43, TDRD1, AKAP1, MPHOSPH6, ATF6, ZNF93, TNFRSF11A, CA7, PDK4, PSMG1, MGAT4A, TAF9, BDNF, RRH, SOS1, HSPE1, ATP4A, KRT32, ATP5F1C, FRMD8,
BZW2, SNRPN, MSR1, CD28, MOB4, LY6G5C, MAPKAPK3, LIMCH1, FHL1, RAB1A, GRK4, DUSP12, PIGP, TSPO, OGG1, PDE8B, ACP6, HLA-DPA1, ALDH2, CYBRD1, MT3, RPS6KA3, HSPA14

Decreased expression (190):
RBM6, CTCF, ARHGAP1, COL16A1, ACP2, RBM10, C2, RRBP1, ARFGAP2, ZNF24, COL5A2, RETREG3, UBE2C, GZMB, SEMA4C, SERPING1, TMEM176A, TMEM176B, P3H1, FNBP4, MEST, CKAP5, EGFL6, F11R, GOLGA3,
LMNB1, IFT54, KLC1, DHRS1, NBL1, PIM2, URGCP, ACTR1A, OLFML1, RBM22, THOC1, BMS1, ISLR, ANAPC5, NSD1, EXT2, TXLNA, ZNF768, UBA7, CD248, KIFBP, GYS2, SUN2, WT1, CCS,
WT1-AS, EXOSC10, VPS39, ATG13, IRF4, SNW1, TP53BP1, LANCL2, KIFC1, SLC22A1, NXF3, OSR2, ARL4D, ST18, CDC16, PDZRN4, RACGAP1, ERCC5, FANCG, OGFOD3, NDC80, MUL1, CTSF, IGF1, MFN2,
NDUFS3, MYCL, NMT1, TERF2IP, TRIM68, NCKIPSD, CDK11A, POLR3B, FXR2, TMEM109, SLC67A2, LPGAT1, C5orf15, HMGCL, MMP14, ESR1, RMND5B, SNRNP35, SKIC2, PI4KB, RXRB, LUC7L, ZNF672, TECPR2, COL1A1,
MFAP1, IGFBP2, C14orf93, RASIP1, VPS52, EIF4G3, CXCL6, PIK3CB, DFFB, PSMD3, BRD8, CCDC25, ZFYVE16, MON1B, TFF3, ALMS1, TRIM26, NUCKS1, CPT2, TMEM39A, UPK1A, CELA2B, DHX8, EML2, ARHGAP19,
PEX14, SAGE1, RBM5, COL15A1, HARS2, PAOX, HMGN4, IQCC, C11orf24, CEP192, ZNF451, HOXC10, TMEM97, TAPBP, KLRK1, TMEM222, AKR7A2, C2orf42, KIAA0232, NUDCD3, COL3A1, MYG1, BABAM1, DPF2, INTS15,
TMUB2, TAP1, STAMBPL1, LAX1, ZMIZ2, AGO1, DPT, VGLL3, SYT1, KBTBD4, ICMT, GMPR, CTAG2, MARK3, TNIP3, BST2, ZNF813, KHDRBS1, NID1, HMCES, CACFD1, AIP, FAM111A, CASC3, F10,
SETD2, DUT, MEOX1, P3H3, MMP2, ESYT1, ADRA2C, SLC35F5, IP6K1, HEPH, TRIM58, PARP1, UBXN6, IFI35, MAP9
